Liver RNA M46 Module (Brown4) PMID26900923
Homo sapiens, Enrichr library HDSigDB Human 2021

Study: PMID:26900923
Set type: gene signatures collected for Huntington's disease research
Resource: https://www.hdinhd.org/

Genes (59):
- SORL1 (sortilin related receptor 1)
- GASK1A (golgi associated kinase 1A)
- PSTPIP2 (proline-serine-threonine phosphatase interacting protein 2)
- SQLE (squalene epoxidase)
- FRAS1 (Fraser extracellular matrix complex subunit 1)
- CDKL2 (cyclin dependent kinase like 2)
- PCSK9 (proprotein convertase subtilisin/kexin type 9)
- CYP2R1 (cytochrome P450 family 2 subfamily R member 1)
- MMAB (metabolism of cobalamin associated B)
- MYO5B (myosin VB)
- ERG28 (ergosterol biosynthesis 28 homolog)
- OLFML1 (olfactomedin like 1)
- HMGCR (3-hydroxy-3-methylglutaryl-CoA reductase)
- RDH11 (retinol dehydrogenase 11)
- PROZ (protein Z, vitamin K dependent plasma glycoprotein)
- PGD (phosphogluconate dehydrogenase)
- UTP14A (UTP14A small subunit processome component)
- ATP6V0D2 (ATPase H+ transporting V0 subunit d2)
- ACAT2 (acetyl-CoA acetyltransferase 2)
- NSDHL (NAD(P) dependent 3-beta-hydroxysteroid dehydrogenase NSDHL)
- CLEC11A (C-type lectin domain containing 11A)
- SPATA24 (spermatogenesis associated 24)
- DHCR7 (7-dehydrocholesterol reductase)
- RALGPS1 (Ral GEF with PH domain and SH3 binding motif 1)
- MVD (mevalonate diphosphate decarboxylase)
- MFSD12 (major facilitator superfamily domain containing 12)
- ACSL3 (acyl-CoA synthetase long chain family member 3)
- HAUS7 (HAUS augmin like complex subunit 7)
- SCPEP1 (serine carboxypeptidase 1)
- SC5D (sterol-C5-desaturase)
- PMVK (phosphomevalonate kinase)
- HSD17B7 (hydroxysteroid 17-beta dehydrogenase 7)
- ACSS2 (acyl-CoA synthetase short chain family member 2)
- CSRP3 (cysteine and glycine rich protein 3)
- DHCR24 (24-dehydrocholesterol reductase)
- IDH1 (isocitrate dehydrogenase (NADP(+)) 1)
- FDFT1 (farnesyl-diphosphate farnesyltransferase 1)
- TM7SF2 (transmembrane 7 superfamily member 2)
- MVK (mevalonate kinase)
- DOCK6 (dedicator of cytokinesis 6)
- HOGA1 (4-hydroxy-2-oxoglutarate aldolase 1)
- PLAAT3 (phospholipase A and acyltransferase 3)
- FMN1 (formin 1)
- MR1 (major histocompatibility complex, class I-related)
- PLA2G4F (phospholipase A2 group IVF)
- ECHDC1 (ethylmalonyl-CoA decarboxylase 1)
- POLD2 (DNA polymerase delta 2, accessory subunit)
- ALDOC (aldolase, fructose-bisphosphate C)
- MSMO1 (methylsterol monooxygenase 1)
- LMNTD2 (lamin tail domain containing 2)
- CETN2 (centrin 2)
- GNG10 (G protein subunit gamma 10)
- LSS (lanosterol synthase)
- CYP51A1 (cytochrome P450 family 51 subfamily A member 1)
- EAF2 (ELL associated factor 2)
- FDPS (farnesyl diphosphate synthase)
- UTP14C (UTP14C small subunit processome component)
- SGSM1 (small G protein signaling modulator 1)
- SREBF2 (sterol regulatory element binding transcription factor 2)
